Organism: Homo sapiens
Source: Harmonizome dataset NIBR DRUG-seq U2OS MoA Box Gene Expression Profiles
Set type: drug perturbation
Association: gene-drug perturbation associations by differential expression of gene following drug perturbation
Measurement: gene expression by RNA-seq

Increased expression (6):
PGP, MYL6, TNRC18, EIF4E2, ROMO1, TIMP1

Decreased expression (12):
- EID1 (EP300 interacting inhibitor of differentiation 1)
- HSP90B1 (heat shock protein 90 beta family member 1)
- PRDX3 (peroxiredoxin 3)
- TMEM223 (transmembrane protein 223)
- NEFL (neurofilament light chain)
- MRPL15 (mitochondrial ribosomal protein L15)
- TTLL12 (tubulin tyrosine ligase like 12)
- KRTAP2-3 (keratin associated protein 2-3)
- POLR3E (RNA polymerase III subunit E)
- ATPAF2 (ATP synthase mitochondrial F1 complex assembly factor 2)
- OS9 (OS9 endoplasmic reticulum lectin)
- SLC19A1 (solute carrier family 19 member 1)

Gene list: AC-95-NR38_0.01uM
Dose=0.01uM (Novartis)
